quinoline
Homo sapiens, Harmonizome dataset LINCS L1000 CMAP Chemical Perturbation Consensus Signatures

The simplest member of the quinoline class of compounds, comprising a benzene ring ortho fused to C-2 and C-3 of a pyridine ring. (Chemical Entities of Biological Interest Ontology, CHEBI_17362)

Set type: small molecule perturbation
Association: gene-small molecule associations by differential expression of gene following small molecule perturbation
Measurement: gene expression by L1000 assay

Increased expression (7):
EIF1AY ZFY KDM5D EGFR ST6GALNAC5 BCL6 RAB27B

Decreased expression (12):
SMC1A, PGAM1, E2F2, XIC, EIF1AX, SMTN, JCAD, KDM6A, RPS5, TMEM74B, RPL8, ARSL
